ARG1
Homo sapiens, Harmonizome dataset LINCS L1000 CMAP CRISPR Knockout Consensus Signatures

arginase 1. Arginase catalyzes the hydrolysis of arginine to ornithine and urea. At least two isoforms of mammalian arginase exist (types I and II) which differ in their tissue distribution, subcellular localization, immunologic crossreactivity and physiologic function. The type I isoform encoded by this gene, is a cytosolic enzyme and expressed predominantly in the liver as a component of the urea cycle. Inherited deficiency of this enzyme results in argininemia, an autosomal recessive disorder characterized by hyperammonemia. Two transcript variants encoding different isoforms have been found for this gene. [provided by RefSeq, Sep 2011] (NCBI Entrez Gene Database, 383)

Link: https://ncbi.nlm.nih.gov/gene/383
Set type: gene perturbation
Association: gene-gene associations by differential expression of gene A following perturbation of gene B
Measurement: gene expression by L1000 assay

Increased expression (250):
LYN, LGALS13, MGP, HNMT, MAN2A1, AK4, SERPINF1, PEG3, CTSH, GPC3, A2M, SERPINA3, RNASE6, ANXA5, FCGBP, LSM5, TGFBI, CXCL14, RUBCNL, CTSZ, TM4SF1, AFP, SDC2, CLEC2B, KDM5D,
ARID4A, F3, SCD5, CPVL, ITGA6, CHPT1, SERPINA1, DPYSL3, FZD6, GNAS, GTPBP8, LYZ, PLN, APOA2, MOXD1, FGF13, SLC5A6, TSPYL5, ITIH2, EPB41L4B, CST3, IL6ST, CD36, NIBAN1, AHSG,
FABP1, RGS10, GABRP, COL15A1, RSL24D1, CHFR, APOC2, MYH11, DHRS3, FABP4, FAM162A, CMPK1, CDH3, CXADR, NRN1, GCH1, AGT, RNASET2, EPCAM, OPHN1, SELENOP, SCAMP1, CHI3L2, FILIP1L, C3,
ISG15, CDS1, FABP7, CD93, DIO2, APOA1, CA2, ASGR2, GAL, CNTN1, PDLIM4, CD200, EIF1AY, TSPAN8, CCNC, AMDHD2, CADM1, F13A1, SRC, TNFAIP3, SELENOW, ADH5, SELENOF, EMP1, PGC,
SLC25A14, NDN, GIMAP5, TCTN2, OLFM4, ERGIC2, ANXA1, IMPA1, LY75, PIK3C3, IKBKE, INSR, ABHD3, PMEPA1, CDC42, COX7A2, COX5A, ARPC5, PSMA6, SET, ASPN, CD302, NMU, SOX9, EIF3E,
LY6D, LGMN, S100A10, DLK1, TXN, RBMS1, HS2ST1, ATP6V0E2, MRPL19, IFI44L, RBM3, MAP2K6, LMOD1, ALDH1A1, RCAN1, SLC35A5, AMBP, SINHCAF, HSPD1, GSN, DRC9, ATP1B3, VSNL1, RCN2, NDUFB5,
APOH, PLEKHJ1, SELL, MAGT1, SPTSSA, CHRNA3, CD59, EDN3, MEN1, GPR37, HLA-B, DDX21, LY96, POLR2D, MT1F, DNAJA3, MX1, ARHGEF3, YWHAZ, MPZL2, AZIN1, ISG20, MARCKSL1, THYN1, CYP27A1,
SKIC8, ARL5A, ACTG2, SAT1, RUFY3, CLCA1, MRPL42, LRRFIP1, PEX2, SORBS2, IFI27, B2M, MANSC1, LEF1, DKK1, LTF, PLA2G2A, PLOD2, APOB, NDUFB6, CD1A, FOXF1, MTUS1, SERPINB5, SLC35D2,
ASRGL1, DUOX2, PLBD1, SLC16A1, RPS4Y1, ITM2A, HNRNPK, HEY1, HEBP2, CCR7, SERPINB9, S100A2, ACTB, ZNF552, H2AZ2, BCL2, NHS, AP1S2, MMD, TFPI, CYB5R2, GMFG, TRPS1, ELOVL5, ARHGAP15,
TPPP3, STK38L, TMEM204, ESRP1, ASPH, LY86, TTR, RPL26L1, AKAP1, ADAMDEC1, SAMHD1, FYB1, GPR183, EXOC5, GEM, P2RY14, MSX1, ENPP1, CCNG1, KRT6B, SELENOT, MRPS33, SYK, SYNJ2, CDK2AP1

Decreased expression (247):
TNNT1, MBOAT7, PFKM, COG7, WT1, SMC1A, NPIPB3, UBA1, XIC, PAPSS2, GALNT14, WASF1, CTBP2, CTSD, TSPAN12, RTN2, FZD2, CRABP2, B4GALT5, FBXO11, ASS1, STK10, CLIP2, FIS1, AKR1B1,
IGFBP4, IGLL1, PLXNB2, CA12, LPCAT1, CITED2, ABCC4, RAB8A, PRPF8, VCAM1, EHD3, FCGR3B, TIMM22, PKD2, SYNE1, NXN, TARP, KRT14, NPRL2, NAV3, MN1, CST7, ACADVL, NTS, ENPEP,
MMP1, BASP1, AMPD2, AKAP9, ECM1, CXCL1, SCUBE2, RABAC1, NOTCH1, SLC75A1, STK38, TGFB1, FKBP11, NOTCH2NLA, NID2, UBE2Q1, UBR4, SLC4A2, ALOX15B, SYT1, FBN2, PRKD2, KCNJ15, BCAT2, CDR2L,
PIEZO1, DDAH1, PXDN, KIF23, SHCBP1, HOMER3, BCL2L1, NEFH, MAGEA3, NKG7, HMOX1, CYP1B1, TFPI2, RRBP1, FAM110B, DROSHA, ARHGAP29, KLHDC10, CHAC1, RAB13, G6PD, TFF1, P3H2, BCHE, TDO2,
SLC1A5, MICAL1, MAGED1, ZSWIM8, LOXL2, CXCL9, DMXL2, ZBED2, MICAL3, RABEP2, SLCO4C1, PTK2B, PRUNE2, FXYD2, ADARB1, CD81, PDE10A, SEC14L1, GPR88, SMARCA4, CRYAB, CXCL13, SLC3A1, EXT1, PDZD8,
AKAP8L, AMOTL2, SPATS2, S100A11, POMZP3, CRISP3, ZNF395, KDELR3, HERC1, DNAJC2, GMPR, AGO3, SLC39A6, ADGRA3, HOXC10, DDX39A, KEAP1, NCDN, BAMBI, TAPBP, SLC7A5, NYNRIN, KLHL41, ACACA, ESPL1,
AMH, TCTA, SMG7, BPGM, ADAMTS1, ADIRF, DDX3X, CDC42BPA, TECR, ATP8B1, CDC16, TRIB1, CUEDC2, EMP3, HMGCS1, PTOV1, PDE4DIP, PKM, TRIM29, ELANE, KDM6A, BSCL2, FUT1, ADCY9, USP9X,
TUFT1, VPREB1, YKT6, GSTP1, COPG1, CTNND1, HNRNPH3, P3H4, SCGB2A2, PIK3CA, SRRT, MAMLD1, RUNX3, MAVS, CYP24A1, CAD, XYLT1, ENO3, PLEKHM1, CCL5, PNMA8A, NR0B1, TIMP1, WIZ, VEGFA,
RAB5B, MPHOSPH6, TRAPPC3, CERS2, PTPN13, GATAD1, SPG7, PDXDC1, TYK2, MET, RNF187, NCOR1, HTRA1, ADAR, HIP1, PEG10, EMX2, MFAP3L, RABGAP1L, LUC7L3, KCNAB2, MICB, POLR2J2, ST7, CHST12,
KIF11, GRB7, CXCL6, SRGAP3, PSMD2, BCOR, COMT, ATP2B2, SORL1, HMGN5, MCM3AP, JUP, SLC38A4, KLRK1, TTC3, PAN2, KAZN, FOXO4, FXR2, RAPGEF2, LSS, KCNJ16
